Mechanics Multilayer Instruct Architecture GSE152487 2
Mus musculus, Enrichr library RNAseq Automatic GEO Signatures Mouse

Study: GSE152487
Set type: genes differentially expressed between conditions of a GEO RNA-seq study

Up-regulated or higher (250):
Fam25a, Ly6a, Kif21a, Il12rb2, Wnt3a, Pik3c2g, Tacstd2, Ccl27a, Slc16a10, Sh3d19, Dapl1, Elmod1, Card10, Cd83, Pard6b, Cd55, Adam8, Mafk, Fam110a, Fndc9, Sult5a1, Il33, Mrgprb3, D7Ertd443e, Csrnp1,
Thy1, Fut8, Hes1, Phactr2, Tgm3, Itih5, Ackr3, Sprr2a2, Serpinb7, Ggta1, Mrgprb11-ps, Il20ra, Plcxd2, Skint11, Robo1, Ets1, Sectm1a, Clasp2, Gna15, Ifngr1, Traf5, Mrgprb2, Gm5127, Slc6a4, Id3,
Ankrd35, Prickle1, Slc22a4, Ptges, Slc27a3, Mapkapk3, Asap1, Zbtb35, Vps37b, Zfp1009, Sema3d, Ch25h, Cwc22rt1, Trex1, Atl2, Klf3, Wnt3, Wnk2, Als2cl, Ripk4, Wnt4, Rora, Cwc22rt6, Tent5a, Cish,
Them5, Clip4, Arl4d, Tmprss4, Pls1, Il1r2, Hlf, Paqr5, Gna14, Slc25a25, Sox6, Ache, Dnajb4, Tppp, Hspa12a, Clca2, Ano7, Mbp, Ccdc3, Fcgbp, Krt15, Bbox1, Mt4, Tmt1a, Tcea3,
Pik3cb, Il22ra2, Hspb8, Dhx32, Phldb2, Flvcr1, Oas1f, Gem, Igfbp3, Cyp4b1, Slc24a3, Nat8l, Cfap57, Cwc22rt4, Sema3f, Exph5, Trim16, Prxl2b, Stk39, Guca2a, Npl, Sema3c, Cbs, Rhobtb1, Cobl,
Ttc9, Skint7, Cyp3a13, Rnf144b, Bmp2, Gadd45b, Fnip1, Il1rn, Syne1, Il34, Krt1, Tmem184a, Cnksr1, Thbs2, Pak6, Abcb1b, Ptgs1, Mapkbp1, Epha2, Sowahc, Mnmip1, Piga, Mrgprb9-ps, Ahr, Krt10,
Rspo3, Atrnl1, Cyp2w1, Prodh, Azin1, Ccl27al, Camk1d, Adamts14, Sirt1, Aadacl2, Trim47, Vegfd, Mboat1, Matcap2, Ikbke, Cwc22rt5, Utp14b, Gdpd2, Bmp4, Nectin2, Rab30, Myh14, Susd2, Aff1, Clic3,
Bcar3, Chit1, Nod2, Tnxb, Mab21l4, Htra1, Dab1, Klf5, Hivep2, Pou2f3, AA986860, Cdkn1a, Popdc3, Gm7340, Bmp3, Cdh4, Tnfrsf19, Pfkfb2, Dgcr6, Chst15, Maob, Pla2g4f, Gls, Zfp750, Wipf3,
Antxr1, Calm5, Sh3rf2, Efemp1, H60c, Col4a6, Tppp3, Fam234b, Cyp2b10, Zfp948, Rab3d, Prss23, Camkk1, Ly6c1, Npbwr1, Crybg3, Slc1a4, Mef2a, Klk11, Pdlim2, Ano1, Sprr2a1, Cwc22, Il6ra, Krt32,
Cwc22rt7, Trim7, Slco2b1, Fnbp1, Krt77, Ackr4, Ppl, Limch1, Wsb1, H2-M2, Acsl1, St3gal6, Wee1, Sparc, Ramp3, Ccl27b, Cwc22rt2, Satb1, Krt80, Clca1, Mcc, Serpinb10, Rab27a, Slc2a12, Ehd4

Down-regulated or lower (250):
2010003K11Rik, Abca1, Ace, Acot5, Acot7, Acsf2, Actn1, Adcy7, Aebp1, AI464131, Aldh1a3, Ank, Arhgap24, Arhgap9, Arhgef2, Arhgef25, Arhgef40, Atp12a, Atp4a, Atp6v1b1, Batf, Bdh1, Bhlhb9, Bid, Ca12,
Ca2, Cald1, Capn2, Ccn2, Cd1d1, Cd200, Cdhr1, Cdk18, Cela1, Cers4, Chi3l1, Chsy1, Cidea, Cidec, Clec11a, Clmp, Clstn3, Cntfr, Col6a2, Col8a2, Cp, Cpe, Cpne7, Crip1, Ctsz,
Cxcl1, Cyp2d22, Dapk1, Degs2, Dhcr24, Dkk3, Dnah7b, Dnmt3l, Dpysl4, Dse, Efemp2, Egfl7, Elmo1, Elovl3, Elovl5, Elovl6, Emb, Enpp1, Etv4, Evl, Eya2, Fa2h, Fabp5, Fads1, Fads3,
Fam13a, Far2, Farp1, Faxc, Fbln1, Fbln2, Fbn2, Fgd5, Fgfr1, Fgfrl1, Fmnl2, Folr1, Fscn1, Fstl4, Fzd1, Galk1, Galnt14, Gjb2, Gjb6, Gk, Gli1, Gm16527, GM20425, Gm6166, Gprc5b,
Gsap, Gsta3, H2bc12, H6pd, Heg1, Hhip, Hmga2, Hsd17b2, Idh1, Igfbp2, Igfbp4, Igfl3, Il19, Il20, Il31ra, Inhbb, Inpp5j, Irx1, Irx4, Itgb8, Jph4, Kcnj8, Khdrbs3, Kirrel1, Klk6,
Krt6a, Krt6b, Lama4, Lamb1, Lap3, Lcn2, Ldhb, Lgr5, Lhx2, Ltbp2, Mc5r, Mfge8, Mgp, Mgst1, Mlec, Msrb3, Mtcl1, Mup2, Myo1b, Naaladl2, Ncald, Nck2, Nedd9, Nek6, Cnp,
Nrp2, Mia, Panx3, Parva, Pdzd4, Peg3, Pin4-ps, Pkp2, Pla2g7, Plin2, Pnpla5, Porcn, Pparg, Ppic, Prkar2b, Procr, Prss12, Prune2, Pstpip2, Ptch1, Ptch2, Ptprk, Ptpru, Pxdn, Qsox1,
Rab31, Rab34, Ramp1, Rasef, Rasl12, Rbp1, Rflna, Rhobtb3, Rhoc, Rnase2a, Rnase2b, Ror2, S100a8, S100a9, Scara3, Cd36, Scarb1, Sccpdh, Scd1, Scnn1b, Scrg1, Sdr16c6, Secisbp2l, Selenom, Sema3e, Serinc2,
Setbp1, Sgpp2, Sh2d5, Sh3rf3, Sh3tc2, Shfl, Shisa2, Slc16a1, Slc30a3, Slc35g1, Slc38a4, Slc4a7, Slc7a2, Slpi, Smad6, Smpdl3b, Snn, Soat1, Sorcs2, Sox13, Spire1, Spry4, St6gal1, Steap4, Syn2,
Syt7, Teddm3, Tgfb3, Tgm2, Tlcd3b, Tmem108, Tmem121, Tmem132a, Tmem196, Tmem268, Tmtc1, Tnfrsf11b, Tpd52l1, Trabd2b, Trib2, Trp53inp2, Tsku, Tspan18, Tyrp1, Ugt1a1, Vcan, Vnn3, Wif1, Wscd2
